# Ralimetinib dimesylate_CHP-212

Organism: Homo sapiens
Source: Harmonizome dataset Tahoe Therapeutics Tahoe 100M Perturbation Atlas
Set type: drug perturbation
Association: gene-drug perturbation associations by differential expression of gene following drug perturbation
Measurement: gene expression by RNA-seq

Ralimetinib dimesylate perturbation in CHP-212 cell line (Tahoe Therapeutics)

Increased expression (100):
DDX1, HSP90AB1, PTMA, PRRC2C, HSP90AA1, LUC7L3, NFAT5, MYCN, TNKS, DPH6, EIF3A, MSI2, SPTBN1, SMYD3, LPIN1, NAP1L1, TRIO, GULP1, MAP3K1, FAM13A, MYO6, BMPR2, SLC25A37, SMURF2, HMGB2,
ZNF292, ENAH, NRIP1, ARHGAP9, VIM, HNRNPU, PTPRD, REV3L, HELZ, DST, SMAD3, WDR43, VCAN, AHCTF1, GNG2, ZBTB20, PNISR, SET, CHD9, XPO1, RPL37A, MATR3, RBM20, ANKRD12, SMARCC1,
TBL1XR1, MEF2A, AGAP1, OGA, PRKD1, RPS12, JPT1, RUNX1, TOP2A, BRWD1, TOP1, TNRC6A, CSDE1, RNF145, COG5, PRPF40A, PTK2, MTUS1, GNA13, RPS3, KMT2C, NCOR2, SEPTIN9, PALM2AKAP2, TCERG1,
OGT, IGF2BP3, PPP2R2A, ANP32A, PPFIBP1, HNRNPA3, ANXA2, TBX2, CDK19, PPP3R1, RPL7, RPL26, ANP32B, GPC5, KDM1A, KCTD3, IGF2BP2, RPS6KA3, MMP2, XRN1, KPNB1, YWHAG, PEAK1, YEATS2, LRFN5

Decreased expression (100):
GAPDH, VCL, EXT1, IGF2, LSAMP, LGR5, SYT1, ARID5B, MAP1B, ACTG1, EIF1, ZSWIM6, HSP90B1, COL1A1, NDRG1, GLCCI1, FNDC3A, PLCB1, NCAM2, PDE3A, HSPA5, KLF7, NALF1, TPST1, IER3,
PABPC1, EGR1, FRMD4A, PSD3, PLEKHA5, NRG1, STK38L, ADAMTS1, LPP, BPTF, COL4A5, TAOK1, FAM107B, UBC, STC1, MYO1E, SYNPO2, TLE4, P4HB, LOC112694756, RABGEF1, RIGI, SOD2, PDE10A, TENT5A,
ASH1L, SLC38A2, CTNND1, CANX, DYRK1A, SIK2, FHL2, H1-0, ARF1, CEMIP, INTS6, ADAMTS9, PTPRE, PDLIM5, THSD4, ADARB1, ANK3, SDK1, TRIP12, LRCH3, TIMP2, ZFP36L1, STARD4, DDX17, FOXO3,
LINGO2, GAB2, PLPP1, CD55, IGFBP4, RNF150, ANKS1B, TCF7L2, THBS1, PER1, HILPDA, GPRC5A, PTPRM, FHIP1A, IRS1, RSU1, GPATCH8, CACNA2D1, TPM4, IGF1R, LGALS3BP, ANGPT1, RYBP, LIMA1, FERMT2
